Organism: Homo sapiens
Source: Harmonizome dataset Tahoe Therapeutics Tahoe 100M Perturbation Atlas
Set type: drug perturbation
Association: gene-drug perturbation associations by differential expression of gene following drug perturbation
Measurement: gene expression by RNA-seq

Increased expression (100):
AKAP12 HSP90AB1 MCL1 ERRFI1 KRT18 RPL3 KPNA4 YBX3 TXNRD1 EEF2 HNRNPA2B1 TPM3 MYH9 ADAR DNAJC5 HNRNPA1 HSPA8 GRAMD1B HNRNPU LDHA RPS4X DNAJA1 MYL12B CSDE1 FLNA
DDX5 ACTN1 TPM2 SET CTTN HSPD1 MYL12A PLEC MKI67 NCAPD2 RAB7A HNRNPA3 CHD4 EIF3A OGA ACTR2 APLP2 TPM4 MAGEA4 CEP250 MARCHF4 ELL2 TM4SF1 KTN1 HSPA9
HSP90AA1 BRD2 APP DYNC1H1 SRRM2 PRRC2A PRKDC SUPT6H SNRNP200 RRM2 CPNE1 PPP1R15A DENR HNRNPK ERO1A ZNFX1 CAPRIN2 SPTAN1 PTPN12 SPRED2 UBR4 ETS1 SPTBN1 CANX HIVEP2
DCAF8 ILF3 DDX3X SMURF2 NR4A3 TIPARP IPO7 HOMER1 NT5E FKBP4 NIPBL NPM1 HNRNPH1 TPI1 HNRNPH3 BZW1 TLN1 KLF7 EIF3B ZYX ACTG1 USP9X RPL13A THRAP3 XRCC6

Decreased expression (100):
- GAPDH (glyceraldehyde-3-phosphate dehydrogenase)
- RAD51B (RAD51 paralog B)
- ITPR2 (inositol 1,4,5-trisphosphate receptor type 2)
- TANC2 (tetratricopeptide repeat, ankyrin repeat and coiled-coil containing 2)
- ZCCHC7 (zinc finger CCHC-type containing 7)
- THSD4 (thrombospondin type 1 domain containing 4)
- IMMP2L (inner mitochondrial membrane peptidase subunit 2)
- TMSB10 (thymosin beta 10)
- SHANK2 (SH3 and multiple ankyrin repeat domains 2)
- ATXN1 (ataxin 1)
- ZBTB20 (zinc finger and BTB domain containing 20)
- MTHFD1L (methylenetetrahydrofolate dehydrogenase (NADP+ dependent) 1 like)
- AFF3 (ALF transcription elongation factor 3)
- HMGA2 (high mobility group AT-hook 2)
- TAS2R14 (taste 2 receptor member 14)
- EGFR (epidermal growth factor receptor)
- ASH1L (ASH1 like histone lysine methyltransferase)
- LRPPRC (leucine rich pentatricopeptide repeat containing)
- USP34 (ubiquitin specific peptidase 34)
- PDE4D (phosphodiesterase 4D)
- NF1 (neurofibromin 1)
- KCNMA1 (potassium calcium-activated channel subfamily M alpha 1)
- EGR1 (early growth response 1)
- HSPA5 (heat shock protein family A (Hsp70) member 5)
- BABAM2 (BRISC and BRCA1 A complex member 2)
- PTK2 (protein tyrosine kinase 2)
- CUX1 (cut like homeobox 1)
- TMEM165 (transmembrane protein 165)
- TBC1D5 (TBC1 domain family member 5)
- PFN1 (profilin 1)
- CLIP1 (CAP-Gly domain containing linker protein 1)
- SUPT3H (SPT3 homolog, SAGA and STAGA complex component)
- RYR3 (ryanodine receptor 3)
- WASF2 (WASP family member 2)
- VIM (vimentin)
- AEBP2 (AE binding protein 2)
- RPL35A (ribosomal protein L35a)
- RSF1 (remodeling and spacing factor 1)
- UBE2H (ubiquitin conjugating enzyme E2 H)
- EXOC4 (exocyst complex component 4)
- WDR70 (WD repeat domain 70)
- PDE10A (phosphodiesterase 10A)
- AP3B1 (adaptor related protein complex 3 subunit beta 1)
- SBF2 (SET binding factor 2)
- RPS27 (ribosomal protein S27)
- FNDC3B (fibronectin type III domain containing 3B)
- KCNQ5 (potassium voltage-gated channel subfamily Q member 5)
- MBD5 (methyl-CpG binding domain protein 5)
- PRH1 (proline rich protein HaeIII subfamily 1)
- GPHN (gephyrin)
- RPS8 (ribosomal protein S8)
- RPL37A (ribosomal protein L37a)
- UBE2E2 (ubiquitin conjugating enzyme E2 E2)
- BCAS3 (BCAS3 microtubule associated cell migration factor)
- SHC1 (SHC adaptor protein 1)
- RPS29 (ribosomal protein S29)
- DIAPH2 (diaphanous related formin 2)
- FAF1 (Fas associated factor 1)
- FMN1 (formin 1)
- PTMA (prothymosin alpha)
- TNRC6B (trinucleotide repeat containing adaptor 6B)
- SENP6 (SUMO specific peptidase 6)
- WDPCP (WD repeat containing planar cell polarity effector)
- KDM2A (lysine demethylase 2A)
- HDAC8 (histone deacetylase 8)
- NHS (NHS actin remodeling regulator)
- RPLP2 (ribosomal protein lateral stalk subunit P2)
- MKLN1 (muskelin 1)
- PAN3 (poly(A) specific ribonuclease subunit PAN3)
- RPS21 (ribosomal protein S21)
- RPLP1 (ribosomal protein lateral stalk subunit P1)
- RPS15 (ribosomal protein S15)
- EXT1 (exostosin glycosyltransferase 1)
- DNAH14 (dynein axonemal heavy chain 14)
- KMT2A (lysine methyltransferase 2A)
- RPS19 (ribosomal protein S19)
- SCMH1 (Scm polycomb group protein homolog 1)
- CACNA2D1 (calcium voltage-gated channel auxiliary subunit alpha2delta 1)
- MAP4 (microtubule associated protein 4)
- EPAS1 (endothelial PAS domain protein 1)
- AGAP1 (ArfGAP with GTPase domain, ankyrin repeat and PH domain 1)
- PNISR (PNN interacting serine and arginine rich protein)
- GFPT1 (glutamine--fructose-6-phosphate transaminase 1)
- POTEF (POTE ankyrin domain family member F)
- CAMKMT (calmodulin-lysine N-methyltransferase)
- SLC60A2 (solute carrier family 60 member 2)
- N4BP2L2 (NEDD4 binding protein 2 like 2)
- TAPBP (TAP binding protein)
- KIAA1328 (KIAA1328)
- MLLT10 (MLLT10 histone lysine methyltransferase DOT1L cofactor)
- SND1 (staphylococcal nuclease and tudor domain containing 1)
- RPL32 (ribosomal protein L32)
- CCDC91 (coiled-coil domain containing 91)
- MARCKS (myristoylated alanine rich protein kinase C substrate)
- LATS2 (large tumor suppressor kinase 2)
- ZNF292 (zinc finger protein 292)
- PTPRN2 (protein tyrosine phosphatase receptor type N2)
- PPP2R5E (protein phosphatase 2 regulatory subunit B'epsilon)
- EHBP1 (EH domain binding protein 1)
- GATAD2B (GATA zinc finger domain containing 2B)

Set: Artesunate_NCI-H23
Artesunate perturbation in NCI-H23 cell line (Tahoe Therapeutics)
